Organism: Homo sapiens
Source: Harmonizome dataset LINCS L1000 CMAP Signatures of Differentially Expressed Genes for Small Molecules
Set type: small molecule perturbation
Association: gene-small molecule associations by differential expression of gene following small molecule perturbation
Measurement: gene expression by L1000 assay

Increased expression (76):
RETREG1, SPRY1, KRT23, RGS2, CADM1, SERPINI1, COMP, CHAC1, ACVR1, H1-2, EGR1, SLC24A3, GEM, TUSC3, H4C8, DUSP6, CFB, ZNF331, STC1, ORM1, UQCRQ, GREM1, RHOB, SULF1, PMAIP1,
TUBB2B, H2BC12L, GSTM3, DNAJB9, CHI3L1, TIMP3, ENPP1, H2BC21, COL11A1, DCN, 1060P11.3, SDC2, RAMP1, CXADR, TDO2, PPP1R3C, TOB1, S100A6, PRKAR2B, H2AC6, SORBS1, MYO1B, TNFRSF12A, SLC30A1, H2BC12,
RNASE6, TSPAN13, NR4A2, ASPN, PTP4A1, H2BC4, H2AC25, TPD52L1, SSPN, CHIC2, TMEM158, GADD45B, EDNRA, UQCR11, H2BC5, FABP4, CITED2, TFRC, CCNE2, IL1RAP, CD52, BEX4, H2BC7, IFI6, H2BC6,
PDLIM3

Decreased expression (46):
BASP1, HMGA2, RASA1, CPS1, MICALL1, PLK1, TCN1, TMPO, PLAC8, TRIM16, SORBS3, CFLAR, ADA, ANXA1, GNAS, TSPAN8, MLLT11, AHNAK, ALDH1A1, ALCAM, SLIT2, ERBB2, B3GNT1, CAPG, CYTH1,
TUBB, JADE2, HNRNPD, ALDH3A1, CTSH, RFC2, SERPINB2, PIGB, XPO7, VCAN, PFKP, PDLIM2, KIF14, ADAM10, PFN2, TNIP1, ADGRE5, MARCKS, GTF2I, CDKN1C, FOLR1

Gene set: BRD-A11087911_-666_HA1E_6.0_h_10.0_um
